Open-Label Pilot Evaluate Patch GSE111061 1
Homo sapiens, Enrichr library RNAseq Automatic GEO Signatures Human

Study: GSE111061
Set type: genes differentially expressed between conditions of a GEO RNA-seq study

Up-regulated or higher (250):
ABCA4, AC090505.5, ACTBL2, ADGRL2, AFAP1L2, AFDN, ANGPTL7, ANOS1, ARHGAP28, ARL15, ARPP21, ARSF, ARSH, ASCL4, B3GAT2, B3GNT5, B4GALNT2, BAMBI, BASP1, BAZ1A, BEST3, BHLHE22, BMP2, BNC1, BNC2,
BRAF, BTG3, CALHM4, CAPN12, CARMIL1, CBLN2, CCDC152, CD109, CDKN2B, CELSR2, CEMIP, CHAC1, CHN2, CHST2, CLEC4E, CMYA5, CNKSR3, CNTN4, COL10A1, COL6A4P2, CPA6, CREB5, CRNN, CTNNB1, CTNND2,
CTPS1, CYFIP2, CYP27B1, CYRIA, DACH1, DAMA-236L13.19, DAPL1, DDI2, DIAPH3, DMBT1, DNAJC6, DNAJC7, DSG3, DSG4, DYRK2, EAF1, EDN2, EHD3, ENAH, ENTPD7, EPGN, EPHA2, ERI1, ERICH5, FBXO30,
FGF18, FGF5, FHDC1, FHOD3, FLRT3, FOXE1, FRMPD1, FYB2, FZD3, FZD6, GALNT6, GJA1, GJA3, GMCL1, GPR161, GPRC5D, HBS1L, HEG1, HEPHL1, HERC4, HHIP, HOMER1, HOOK1, HOXC13, HSPA14,
HSPA2, HUNK, IFNE, IFNWP19, IL31RA, ILF2, JAG1, JMY, KALRN, KCNK10, KDM5B, KIF21A, KIF5C, KRT16P3, KRT26, KRT36, KRT39, KRT87P, KRTAP1-4, KRTAP12-4, KRTAP4-2, KRTAP4-5, KRTAP9-1, KRTAP9-7, KRTAP9-8,
LAP3, LBR, LEF1, LGR4, LGR5, LINC02210, LPAR3, LRAT, LY6G6D, LYG2, LYPD6, MAPK6, MAST4, MCC, METAP2, MFHAS1, MGAT5, MICAL2, MLLT11, MSI1, MSX2, MTCL1, MTSS1, MYCN, MYO18A,
MYPN, NELL2, NEU2, NFIL3, NHSL1, NOX5, NRBF2, NRP2, NSMAF, NUP88, OSBPL3, OXCT2, OXCT2P1, PANX1, PARM1, PDZD8, PEG3, PGBD5, PHKA2, PIRT, PLA2G2E, PLEKHG1, PPFIA1, PPFIBP2, PPM1H,
PPP1R15B, PPP1R1C, PPP1R2, PPP2R1B, PRICKLE1, PRICKLE2, PRKCI, PRRG4, PRSS53, PSORS1C1, RANBP10, RASSF9, RGL1, RIMS3, RNF182, RNF19B, RTKN2, SAMD5, SAMD8, SERPINA1, SERPINA3, SHH, SHISA2, SHROOM2, SKIL,
SLC16A9, SLC1A6, SLC27A6, SLC30A1, SLC38A3, SLC39A10, SLC40A1, SLC44A1, SLC5A9, SLC7A11, SLCO5A1, SLN, SP6, SPECC1, SPMAP2, SPTBN5, SRMS, SSTR2, STK17A, STON2, SULF2, SYTL2, SYTL5, TCF7, TDG,
TENM2, TENM4, TGM6, TGS1, TIAM1, TMC7, TMEM132A, TMEM184C, TNIK, TRIM10, TRIM15, TRIM9, TRPM6, TRPS1, TUBA1A, TUBB2A, TXNRD1, UBE2D1, USP32P3, USP38, WNK4, XPO5, ZNF562, ZNF664, ZNRF2

Down-regulated or lower (250):
A4GALT, ABCA3, ABCC3, ABHD11, AC241585.1, ACADS, ACAT1, ACSS3, ADGRL1, ADHFE1, ADORA1, ADORA2A, AIF1L, AKR1C1, AL137860.1, ALKAL2, AQP5, AQP7P2, ARHGAP45, ARHGEF38, ATP2A3, ATP6V1B1, AXL, B3GALT5, BLVRB,
BMERB1, BRSK1, C11orf71, C12orf57, C15orf61, C1orf115, C3orf70, CBX7, CCDC107, CCDC180, CCL28, CD14, CD300A, CD34, CD40, CDKN1C, CEACAM1, CEACAM5, CHCHD10, CHRD, CHRM1, CLDN10, CLDN3, CLDN5, CLDN7,
CLIC6, COL23A1, CRACR2A, CRACR2B, CREB3L4, CRTAP, CTSF, CUEDC1, CYP4X1, DBP, DDX11L10, DHRS3, DUSP15, EID1, ELAPOR1, EMILIN1, EN1, ENHO, ERBB4, EXOC3L4, FAHD2A, FAHD2B, FAHD2CP, FAM174B, FAM181B,
FAM81A, FBXL22, FCGRT, FNDC5, FOXI1, FXYD7, GAS6, GHDC, GJC3, GLUD1, GNG7, GRAMD1A, GRK5, GSTK1, H2AZ2, HCG4P3, HID1, HLA-B, HLA-E, HLF, HOXA7, HOXB2, HOXB3, HOXC10, HOXC12,
HOXC4, HOXC5, HOXC8, HOXC9, HRCT1, IFFO1, IFI30, IL3RA, IRX1, JADE1, KBTBD11, KCNK5, KCNN4, KIT, KNDC1, KRT19, KRT7, KRT8, L1CAM, LGALS3BP, LIMS2, LLNLF-173C4.1, LOXL3, LRCH4, LRFN4,
LSP1, MAPK4, MELTF, MGAT3, MGST3, MRAS, MYEF2, NCALD, NEDD4L, NFIA, NFIC, NFIX, NHLH2, NIPSNAP2, NOTCH4, NPTXR, NR1D1, NRN1, NSUN7, OCEL1, OLFML2A, ORAI3, OSR1, OTX1, PACSIN1,
PADI2, PDE4B, PDE9A, PFKFB3, PFKP, PHYH, PIGT, PKIG, PLAC9, PLCB4, PLEKHB1, PLEKHD1, PLLP, PNKD, PPARGC1A, PPP1R1B, PRODH, PRR4, PSAP, PTPN18, RAP1GAP, RASL10A, RASSF5, RBPMS, RCAN2,
RGS10, RILP, RNF112, RNF130, RPL23AP1, RPS6KL1, RRAGD, RUNX3, RXRG, SAT1, SDC3, SDHA, SELENOM, SEMA3G, SFRP1, SGCA, SH3BGR, SIGIRR, SLC12A2, SLC12A7, SLC13A2, SLC16A11, SLC22A4, SLC25A23, SLC29A1,
SLC2A4, SLC45A4, SLC60A1, SLC6A16, SLC8B1, SMIM10L2A, SNORC, SOWAHA, SOX10, SPDEF, SPON2, SPTBN4, ST3GAL6, STAC2, STK32A, SYF2, SYN2, SYNM, TATDN3, TBX3, TCEA3, TEF, TEKTIP1, TGFBI, THYN1,
TINAGL1, TLE2, TLE5, TMCO4, TMEM220, TMEM61, TMPRSS2, TNFAIP2, TNFSF12, TNNC2, TNNI3, TRIM8, TRPV2, TSPAN4, TTYH1, TTYH2, UNC93B1, USP30, VSIG10, WDR86, WNT3A, YBX2, ZBTB47, ZNF441, ZNF652
